BMS309403
Homo sapiens, Enrichr library Proteomics Drug Atlas 2023

Set type: proteins whose abundance changes after treatment with a compound
Resource: https://www.nature.com/articles/s41587-022-01539-0

Up-regulated or higher (148):
ADCY10, AKT1S1, ALK, AP4S1, AZGP1, BAIAP2, BAZ2B, BDP1, BICRA, BMPR1A, BOLA1, CADPS2, CALM2, CALU, CCDC170, CD58, CENPL, CNEP1R1, COA5, COL6A2, COMMD5, CRELD1, CYB5D2, DALRD3, DAP,
DERPC, DNAJB5, DPY19L2, DPY30, DTWD2, ENTPD7, ERBB3, ERICH5, FAM135A, FBXL3, FCHSD1, FDX1, FLCN, GAS2L3, GINS3, GINS4, GPATCH4, GTSF1, HAUS1, HBA1, HDAC5, HEXIM2, HMGCR, HSH2D, HYLS1,
IFT88, IL13RA1, IQCJ-SCHIP1, JPT1, KDELR1, KIAA0232, KLHDC3, LIPE, LRP4, LRRC58, LRRCC1, LYRM1, MBP, MCFD2, METTL25, MIIP, MINDY2, MPDZ, MRPL12, MYBL1, MYZAP, NKAPD1, NOL3, NR1D2, NUCB1,
PCBD1, PIP, PLSCR1, PMF1, PPP1R14B, PPP1R15B, PPP1R2B, PRIMPOL, PROSER3, PRR14L, PUM2, RAP1GAP, RCAN1, RNASEH2C, RNF145, RNF167, RNF4, RPE, RPLP1, RPLP2, SAYSD1, SCLT1, SDHAF4, SEC14L1, SEMA3A,
SETD9, SETDB2, SEZ6L2, SHC4, SLC35A5, SLF2, SMIM19, SNX25, SPC24, SPOP, SSNA1, SUPT4H1, SYDE2, TAF10, TATDN2, TFAP2A, TFAP2C, TIGD5, TIMM10B, TMEM248, TMEM263, TNNC2, TNS2, TPGS1, TPM2,
TRIM39, TSKU, TXNDC15, UBN1, USP19, VAV1, VGF, WASHC3, WRAP53, WSB1, YAP1, ZBED4, ZFP90, ZNF28, ZNF367, ZNF414, ZNF446, ZNF525, ZNF544, ZNF551, ZNF57, ZNF92, ZWINT

Down-regulated or lower (148):
ABCA13, ABHD3, ACTN4, ADAM22, AGTRAP, AKR1C3, ALDOA, AREL1, ATG4A, BBS2, BBS7, BCLAF3, BDNF, BOK, CABLES1, CCDC90B, CCNE1, CECR2, CENPT, CEP290, CEP57, CLASP1, CPEB2, CUL9, CYP4F11,
CYP51A1, DHRS1, DISP2, DKK1, ELK3, EMC10, EPHA5, ERCC6L2, EVI5L, FAM241A, FAM53C, FBF1, FBXL14, FBXL8, FKRP, FUT1, GAS2L1, GCNT1, GDF15, GDPGP1, GPRC5A, GREB1, GRTP1, HDAC8, HERC3,
HEXD, HTT, IGFBP6, IGSF8, INPP5E, KIAA0753, KLHL9, KSR1, LRATD2, LYST, MADD, MCPH1, MED28, MED31, METRN, MFSD6, MOCS2, MPV17, NDST1, NEMP1, NFE2L1, OASL, P2RX4, PARP3, PCLO,
PHLDA3, PIGO, PLAU, PLAUR, PLD1, PLSCR3, PTPRU, QPCTL, RADX, RBL2, RBPJL, RHBDF1, RINL, RLIM, RNF170, SAC3D1, SEC11C, SEC22A, SEMA3B, SERPINE1, SESN2, SETD5, SH3D19, SIAH2, SLC19A2,
SLC30A6, SLC43A2, SMARCC2, SNX19, SNX24, SPRED2, ST3GAL4, SUMF1, SYN2, TANGO2, TBC1D16, TBX3, TEPSIN, TMEM39B, TNFRSF21, TNKS2, TOR2A, TP53, TP73, TPCN1, TRAF5, TRIM7, TRMT2B, TTC17, TTC9C,
TUFT1, TXNDC11, UPP1, USP30, VDR, VWA5A, WIZ, XBP1, ZBTB41, ZBTB49, ZDBF2, ZER1, ZHX2, ZNF189, ZNF337, ZNF536, ZNF561, ZNF600, ZNF646, ZNF654, ZNF696, ZNF746, ZXDC
